LJP005 SKBR3 24H-BYL719-0.37
Homo sapiens, Enrichr library LINCS L1000 Chem Pert

Set type: genes differentially expressed after treatment with a drug or compound
Resource: https://clue.io/

Up-regulated or higher (63):
- ACP3 (acid phosphatase 3)
- ADIRF (adipogenesis regulatory factor)
- AQP3 (aquaporin 3 (Gill blood group))
- BASP1 (brain abundant membrane attached signal protein 1)
- BTG1 (BTG anti-proliferation factor 1)
- CD46 (CD46 molecule)
- CD55 (CD55 molecule (Cromer blood group))
- CDKN1C (cyclin dependent kinase inhibitor 1C)
- CFD (complement factor D)
- CHN1 (chimerin 1)
- CLC (Charcot-Leyden crystal galectin)
- CXCL14 (C-X-C motif chemokine ligand 14)
- CYFIP2 (cytoplasmic FMR1 interacting protein 2)
- DACH1 (dachshund family transcription factor 1)
- DEFA5 (defensin alpha 5)
- DNAJA3 (DnaJ heat shock protein family (Hsp40) member A3)
- EPAS1 (endothelial PAS domain protein 1)
- ERBB3 (erb-b2 receptor tyrosine kinase 3)
- ETS2 (ETS proto-oncogene 2, transcription factor)
- GATA3 (GATA binding protein 3)
- GDF15 (growth differentiation factor 15)
- GJA1 (gap junction protein alpha 1)
- HBB (hemoglobin subunit beta)
- HOPX (HOP homeobox)
- HSD11B2 (hydroxysteroid 11-beta dehydrogenase 2)
- IFITM1 (interferon induced transmembrane protein 1)
- JCHAIN (joining chain of multimeric IgA and IgM)
- KDR (kinase insert domain receptor)
- LCN2 (lipocalin 2)
- LXN (latexin)
- MEGF9 (multiple EGF like domains 9)
- MLPH (melanophilin)
- MME (membrane metalloendopeptidase)
- MT1E (metallothionein 1E)
- MT1F (metallothionein 1F)
- MT1G (metallothionein 1G)
- MT1H (metallothionein 1H)
- MT1HL1 (metallothionein 1H like 1)
- MT1M (metallothionein 1M)
- MT1X (metallothionein 1X)
- MTSS1 (MTSS I-BAR domain containing 1)
- NFATC3 (nuclear factor of activated T cells 3)
- NR4A2 (nuclear receptor subfamily 4 group A member 2)
- OLFM4 (olfactomedin 4)
- OPN3 (opsin 3)
- PCCA (propionyl-CoA carboxylase subunit alpha)
- PHACTR2 (phosphatase and actin regulator 2)
- PLAGL1 (PLAG1 like zinc finger 1)
- PLAU (plasminogen activator, urokinase)
- PLIN2 (perilipin 2)
- PRKAR1A (protein kinase cAMP-dependent type I regulatory subunit alpha)
- RAI14 (retinoic acid induced 14)
- SCNN1A (sodium channel epithelial 1 subunit alpha)
- SELENBP1 (selenium binding protein 1)
- SH3BGRL (SH3 domain binding glutamate rich protein like)
- SLC38A2 (solute carrier family 38 member 2)
- SORD (sorbitol dehydrogenase)
- STOM (stomatin)
- TFF1 (trefoil factor 1)
- TOB1 (transducer of ERBB2, 1)
- TRAF5 (TNF receptor associated factor 5)
- TRIM2 (tripartite motif containing 2)
- TTC39A (tetratricopeptide repeat domain 39A)

Down-regulated or lower (36):
- CRYAB (crystallin alpha B)
- CENPE (centromere protein E)
- SNAP25 (synaptosome associated protein 25)
- MGP (matrix Gla protein)
- EMP1 (epithelial membrane protein 1)
- CCNA2 (cyclin A2)
- WNT5A (Wnt family member 5A)
- HMMR (hyaluronan mediated motility receptor)
- PBK (PDZ binding kinase)
- SCRG1 (stimulator of chondrogenesis 1)
- COL5A1 (collagen type V alpha 1 chain)
- DHRS2 (dehydrogenase/reductase 2)
- AURKA (aurora kinase A)
- DKK1 (dickkopf Wnt signaling pathway inhibitor 1)
- KIF20A (kinesin family member 20A)
- FHL1 (four and a half LIM domains 1)
- SDC2 (syndecan 2)
- CDKN2A (cyclin dependent kinase inhibitor 2A)
- RFC2 (replication factor C subunit 2)
- CADM1 (cell adhesion molecule 1)
- CSRP2 (cysteine and glycine rich protein 2)
- SPEN (spen family transcriptional repressor)
- ZBTB20 (zinc finger and BTB domain containing 20)
- JUN (Jun proto-oncogene, AP-1 transcription factor subunit)
- CDKN2C (cyclin dependent kinase inhibitor 2C)
- GPC3 (glypican 3)
- CDKN3 (cyclin dependent kinase inhibitor 3)
- APOA2 (apolipoprotein A2)
- DLGAP5 (DLG associated protein 5)
- TOP2A (DNA topoisomerase II alpha)
- TNFRSF11B (TNF receptor superfamily member 11b)
- DMD (dystrophin)
- SERPINE2 (serpin family E member 2)
- NIBAN1 (niban apoptosis regulator 1)
- UBE2S (ubiquitin conjugating enzyme E2 S)
- CDC20 (cell division cycle 20)
